Organism: Mus musculus
Source: Enrichr library Disease Perturbations from GEO
Set type: genes differentially expressed in disease samples or models against controls
Resource: http://www.ncbi.nlm.nih.gov/geo/

Up-regulated or higher (295):
Gpi1, Ckb, Apod, Rpl21, Dkk3, Saraf, Csrp1, Ube2e1, Ndufs5, Cacnb3, Cs, Ubc, Emc10, Hdhd2, Rpl36, Eno2, Rps27rt, Hsph1, Ptov1, Zswim1, Cfl1, Eef1a2, Rps11, Fabp7, Syt5,
Rps27a, Fkbp1a, Pacsin1, Rpl5, Atp13a2, Erdr1x, Bhlhe40, Rpsa-ps10, Clu, Cnih2, Mir686, Rpl13, Atp1a2, Anapc5, Gspt1, Eno1b, Nomo1, Scx, Puf60, Cpne6, Rps23, Surf4, Vamp4, Adgrl1, Igfbp2,
Hk1, Rps19, Ran, Suclg1, Dmtn, Rasgrf1, Tmem119, Mt3, Nsg2, Lypla2, Gpc1, Gm10221, Plk3, Fth1, Ptprn, Atp9a, Taf9-ps, Ttr, Mbp, Rpl27a, Gatm, Cox7c, Pkm, Nudt3, Palm,
Elob, Prkcg, H3f3a, Lonp2, Psma2, Gps1, Psma6, Dynlrb1, Akirin2, Mlf2, Gaa, Mid1ip1, C1qa, Nrsn1, Lats2, Tubb4a, Ttc3, Ap1ar, Prkce, Psat1, Rabac1, Rnf5, Smarca2, Pfkl, Sox2,
Ly6e, Enpp2, Septin4, Pls3, Nrgn, Cldn5, Efhd1, Gabrb1, Wbp2, Uqcrc1, Rps18-ps6, Eef2, Pfkm, Tsc22d1, Arhgdia, Rpl3, Park7, Git1, Tbr1, Rps16-ps2, Pcdhga10, Apbb1, Atp6v1g1, Nptx1, Sec61b,
Mtch1, Rpl7, Grcc10, Cd81, Pclo, Cadm1, Ptms, Slmap, Mast3, Selenof, Tnk2, Glud1, Rps26, Slain1, Gm15772, Mfge8, Kl, Bsg, Actg1, Gnai2, Rbm42, Gm14326, Ppp3ca, Ube2l3, Amd2,
Gtf2i, Tle5, Chpf, Rxrb, Nherf1, Rac1, Jund, Itm2a, Nisch, Hnrnpdl, Ap3d1, Prkar1b, Ca2, Olfm1, Arf3, Evi2a, Laptm4a, Atp5mj, Zfpm1, Rpl22l1, Scn1b, Mprip, Ltbp4, Rps17, Higd2a,
Aatk, Atp5po, Lmo1, Rpl8, Aamp, Rpl34, Rnf208, Dbndd2, Slc3a2, Ubb, Cck, Kcnab2, Itpr1, Gnb2, Eif3c, Sf3a2, Paqr7, Slc12a2, Ptgds, Gm6570, Eef1a1, Atp5pf, Arhgef25, Rps3a1, Gstp1,
Praf2, Aifm1, Ndufs3, Ehmt2, Rpl23a, Rps3, Selplg, Pmm1, Retreg2, Fkbp2, Qdpr, Calm1, Scd1, Pcsk1n, Smim48, Ywhah, Maf1, Gfap, Ncor2, Pfdn2, Rpl27a-ps4, Hopx, Mypop, Hmgb1, Rpl28,
Mobp, Cplx1, Rab7, Map1lc3a, Cd63, Sdhc, Chchd10, Rpl6, Ubqln1, Zfp960, Slc1a4, Nek7, Cd164, Coa3, Atp5f1a, Ergic3, Dhrs1, Atxn7l3, Trim28, Klc2, Gabarap, Snap25, Rps15a, Rpl7a, Rere,
Rps7, Sncb, Zfand6, Atp1b3, Clic4, Ncdn, Psmb6, Dnajc8, Pcdha12, Igf2, Rufy3, Csnk1g2, Capns1, Atp6v0b, Armcx2, Dctn1, Aldoa, Pltp, Arf1, Ap1s1, Atp5f1e, Slc32a1, Apoe, Tprg1l, Dennd5a,
Bin1, Uchl1, Plpp3, Pam16, Snrpb, Rplp1, Rps5, Eif4g3, Prkaca, Pcbp1, Prdx5, Syt11, Napa, Tspyl4, Rpl37, Ptma, Erh, Itm2c, Zic1, Ndrg1

Down-regulated or lower (305):
Mdh2 Unc119b Ddx39b Bud31 Dnajc7 Rack1 Rtn1 Uqcrc2 Basp1 Lmo4 Atp5mk Nrep Oxct1 Gltp Dnm1 Reep1 Dctn3 Kalrn Rab11b Cdk16 B2m Gpr12 Acly Serpini1 Gpm6b
Septin7 Cox6a1 Tpgs2 Cnot1 Chgb Ldb2 Nell2 Cltc Tcf4 Cops5 Ctnnd2 Trak1 Tuba1a Ppp3r1 Snhg6 Ftl1-ps2 Gpam Ndufb9 Tubb3-ps1 Tmod3 Rab6a Stxbp1 Ndufa5 Eif4a2 Ppia
Wfs1 Atp6v1h Ammecr1l Psmc6 Prkacb Tmed4 Zmat3 Serpine2 Tmsb4x Uqcrh Snca Mef2d Ythdf1 Pgrmc1 Mt2 Ptprs Herc1 Tpi1 Sptan1 Sox11 Dpysl4 Cdkl2 Hspa5 Itgb1 Satb1
Fyn Dync1h1 Mycl Emc6 Stmn2 Kcnma1 Myadm Sfr1 Eif3j1 Uqcrb Ssx2ip Nnat Marcksl1 Ociad1 Arl6ip5 D430019H16Rik Ndufb5 Bmi1 Arfgap2 Cdc42se2 Usp34 Tff1 Rnf167 Arl2bp Cbx6
Peg3 Pabpc1 Trp53inp2 Mrpl30 Large1 Hsd17b12 Ppa1 Kcna1 Prkar1a Hsbp1 Schip1 Zfp644 Dync1i1 Pcp4 Aimp1 Wdr1 Nras Nucleolin Snx10 Xpnpep1 Arxes2 Cx3cl1 Dock9 Gsk3a Mt1
Ndufa7 Ina Azin1 Gria2 Zmiz2 Atp6v0e2 Pcdha2 Sh3bgrl Rtn3 Pja1 Lamp1 Top1 Zfand5 Mia3 Scg2 Gdap1 Crym Hspa8 Plekhb2 Timp3 Impa1 Zfp706 Tubb2a Hint1 Gpr37l1
Ppp2r2b Rtn4 Zc3h3 Tubb5 Snx4 Ccng2 Sqle Pcyox1 Bpnt2 Lrrc58 Plk2 Tagln3 Atxn7l3b Cpe Gstm5 Cmip Arl6ip1 Zfr Jtb Med27 Brox Rpl41 Hmgb3 Arpc3 Cbx4
Ube4b Sez6 Ube2r2 Add1 Sparcl1 Hdac2 Glrx3 Npy Tubb3 Parp6 Nfib Hikeshi Parp1 Strn4 Rplp0 Psma4 Tuba1c Srsf2 Idi1 Ankrd13c Ptk2b Tmx2 Ptpro Psmb7 Vps29
Traf3 Crmp1 Hivep2 Uqcr11 Thy1 BC004004 Arhgef7 Ndufa8 Mtpn Glul Mapre1 Myl12b Cox7b Nav2 Phpt1 Calb2 Kif22 Sirt2 Ei24 Zwint Ywhag Morf4l1 Sowaha Cdh2 Aldoc
Txnl4a Ube2b Gabarapl1 Tomm7 Ybx1 Marchf6 Pdhb Nkiras1 Psma3 Cyp2e1 Selenot Sdhb Arpc2 Bdnf Vapa Gdi2 Adprh Tuba4a Marcks Wbp11 Gng3 Alb Id2 Psd Cd24a
Plat Ube2g1 Aco2 Chtop Impact Nbr1 Tuba1b Paip2b Vsnl1 Ctnnb1 Rbm3 Ccn3 Atp6v1b2 Pdha1 Snap47 Atp6v1e1 Cdc42 Dynll1 Grina Snx3 Ssbp2 Ahcyl1 Clk1 Necap1 Spats2
Mycbp2 Ywhaz Fscn1 Tmsb10 Mllt11 Akr1a1 Eid1 Eif1b Ndufa9 Cog6 Slc6a1 Zkscan1 Rragc Ly6h Gabrg2 Uqcrq Dnaja1 Dynll2 Zmynd11 Atp5if1 Hbb-b1 Camk2b Psma5 Sparc Rhob
Ddit4 Stmn4 Dstn Strap Actb

Gene list: Neurofibromatosis DOID-8712 mouse GSE1482 sample 669
Study: GSE1482
